Gene set: Phosphopeptide emt statistical transcriptional state, PMC4259114 (Table3)
Species: Homo sapiens
Database: Enrichr library Table Mining of CRISPR Studies
Study: PMC4259114
Set type: hits from tables of published CRISPR screens

Genes (37):
BAZ1B, CTR9, HDAC1, PURB, FLII, H1-4, HDAC2, PELP1, SAFB, SUDS3, DPF2, CBX3, IRF2BP2, PNN, BRD3, YBX1, NCOR2, CBX8, PHC3, TLE3, MED1, TRIM28, SSRP1, ZC3H8, SP110,
SNW1, DAXX, HIRIP3, EAF1, FOXK1, MEF2D, MYBBP1A, H1-5, LMO7, RBM15, ARID1A, IRF2BP1
